CRCGN010_HEPG2_24H:E06
Homo sapiens, Harmonizome dataset Carcinogenome Chemical Perturbation Carcinogenicity Signatures

o,o-dimethyl s-[(4-oxo-1,2,3-benzotriazin-3(4h)-yl)methyl] dithiophosphate 0.66 um perturbation at 24 h in HEPG2 (Carcinogenome)

Set type: small molecule perturbation
Association: gene-small molecule perturbation associations by differential expression of gene following small molecule perturbation
Measurement: gene expression by L1000 assay

Increased expression (23):
- RRS1 (regulator of ribosome synthesis 1)
- ABCC5 (ATP binding cassette subfamily C member 5)
- CIAO3 (cytosolic iron-sulfur assembly component 3)
- NR1H2 (nuclear receptor subfamily 1 group H member 2)
- TREM1 (triggering receptor expressed on myeloid cells 1)
- CSK (C-terminal Src kinase)
- HERC6 (HECT and RLD domain containing E3 ubiquitin protein ligase family member 6)
- NUDT9 (nudix hydrolase 9)
- RFNG (RFNG O-fucosylpeptide 3-beta-N-acetylglucosaminyltransferase)
- MAP7 (microtubule associated protein 7)
- STIMATE (STIM activating enhancer)
- SOCS2 (suppressor of cytokine signaling 2)
- IKBKE (inhibitor of nuclear factor kappa B kinase subunit epsilon)
- GSTZ1 (glutathione S-transferase zeta 1)
- JADE2 (jade family PHD finger 2)
- PSMB8 (proteasome 20S subunit beta 8)
- RXYLT1 (ribitol xylosyltransferase 1)
- MARF1 (meiosis regulator and mRNA stability factor 1)
- IDE (insulin degrading enzyme)
- CHN1 (chimerin 1)
- RRAGA (Ras related GTP binding A)
- SSBP2 (single stranded DNA binding protein 2)
- PIK3CA (phosphatidylinositol-4,5-bisphosphate 3-kinase catalytic subunit alpha)

Decreased expression (16):
- ADI1 (acireductone dioxygenase 1)
- ST6GALNAC2 (ST6 N-acetylgalactosaminide alpha-2,6-sialyltransferase 2)
- OXA1L (OXA1L mitochondrial inner membrane insertase)
- CDKN1B (cyclin dependent kinase inhibitor 1B)
- DNM1L (dynamin 1L)
- TP53BP2 (tumor protein p53 binding protein 2)
- CCDC86 (coiled-coil domain containing 86)
- KDM3A (lysine demethylase 3A)
- TRIB3 (tribbles pseudokinase 3)
- UBE3C (ubiquitin protein ligase E3C)
- CD320 (CD320 molecule)
- HMGCS1 (3-hydroxy-3-methylglutaryl-CoA synthase 1)
- ZMIZ1 (zinc finger MIZ-type containing 1)
- TLE1 (TLE family member 1, transcriptional corepressor)
- TRIB1 (tribbles pseudokinase 1)
- GLOD4 (glyoxalase domain containing 4)
